Organism: Homo sapiens
Source: Enrichr library LINCS L1000 Chem Pert
Set type: genes differentially expressed after treatment with a drug or compound
Resource: https://clue.io/

Up-regulated or higher (175):
A2M, A4GALT, AASS, ABCA1, ABCF2, ACTG1, ADCY2, ADH5, ADIPOR2, AGRN, AHNAK, AICDA, AIMP2, AKAP9, AKR1C2, ALDOB, ALOX15, ANKRA2, ANKRD12, ANXA11, AP2S1, APEH, APOB, APOE, ARHGAP19,
ARHGAP22, ARHGAP25, ARHGEF15, ARHGEF3, ARID1A, ASMTL, ASRGL1, ATG10, ATXN2L, B3GALT1, BACE1, BAX, BDH2, BET1, BMP7, BNC2, BRS3, BSPRY, BTN3A3, C11ORF48, C12orf43, C5, C6orf62, CANT1, CAPN7,
CAPRIN1, CAPZA2, CASP1, CAT, CCDC22, CCKAR, CCL17, CCL25, CCNF, CCR3, CCR9, CD81, CDC40, CDH3, CDHR1, CDV3, CEBPD, CENPI, CENPM, CEP76, CFH, CGGBP1, CHIT1, CHRNA9, CLN3,
CLN8, CNPY2, COL1A1, COTL1, CRBN, CREB1, CT62, CTBP2, CYLD, DBH, DDX18, DDX23, DICER1, DMAC2, DNMT3L, EDEM2, EFNA3, EFR3A, ELAVL1, EOLA1, EP300, EPOR, ERAP1, ERBB3, ERGIC3,
ERLIN1, F13B, FAM149B1, FBXL14, FDFT1, FOXC2, GAS2, GFI1, GJB5, GNL3LP1, GPC1, GULP1, H3C11, HADHA, HDGFL3, HEBP1, HEG1, HEY1, HLF, HLTF, HOXA11, HSPH1, IGHM, IL21R, INPP5D,
INTS3, INVS, ITPR2, KIF5C, KLHL21, LILRB3, LOXL1, LYRM1, MAIP1, MAVS, MBNL2, MELK, MPC2, MPIG6B, MVB12B, NALF1, NREP, NRL, OR2S2, OSGIN1, PCCB, PHGDH, PKP3, PMM2, POLD4,
PPARG, PRPF18, PTK2B, RAC2, RAD50, RNF34, SH3BP5, SLC35F6, SMC1A, SNCA, SPACA9, SPPL2B, STIMATE, SYK, SYNGR3, TAF1A, TCERG1, TFDP2, TWF2, UBE2C, UBOX5, VAV3, VIPAS39, VWA7, ZNF839

Down-regulated or lower (142):
- ABCC6 (ATP binding cassette subfamily C member 6)
- ACRV1 (acrosomal vesicle protein 1)
- ACTL7A (actin like 7A)
- ADCY1 (adenylate cyclase 1)
- ADD3 (adducin 3)
- ADGRG1 (adhesion G protein-coupled receptor G1)
- ADK (adenosine kinase)
- AKR1C1 (aldo-keto reductase family 1 member C1)
- AKTIP (AKT interacting protein)
- ALDH3B1 (aldehyde dehydrogenase 3 family member B1)
- ANAPC5 (anaphase promoting complex subunit 5)
- ANO10 (anoctamin 10)
- AP1S1 (adaptor related protein complex 1 subunit sigma 1)
- API5 (apoptosis inhibitor 5)
- ARIH2 (ariadne RBR E3 ubiquitin protein ligase 2)
- ARL1 (ARF like GTPase 1)
- ARSD (arylsulfatase D)
- ATF4 (activating transcription factor 4)
- ATP2A3 (ATPase sarcoplasmic/endoplasmic reticulum Ca2+ transporting 3)
- ATP5MJ (ATP synthase membrane subunit j)
- ATXN1 (ataxin 1)
- AURKA (aurora kinase A)
- B4GALT1 (beta-1,4-galactosyltransferase 1)
- BBS7 (Bardet-Biedl syndrome 7)
- BCAR3 (BCAR3 adaptor protein, NSP family member)
- BRD3OS (BRD3 opposite strand)
- C14orf93 (chromosome 14 open reading frame 93)
- CACNA1I (calcium voltage-gated channel subunit alpha1 I)
- CACNB1 (calcium voltage-gated channel auxiliary subunit beta 1)
- CALY (calcyon neuron specific vesicular protein)
- CAPN3 (calpain 3)
- CCL18 (C-C motif chemokine ligand 18)
- CCNC (cyclin C)
- CDC14A (cell division cycle 14A)
- CDC25A (cell division cycle 25A)
- CDK9 (cyclin dependent kinase 9)
- CFAP410 (cilia and flagella associated protein 410)
- CLDN11 (claudin 11)
- CLDN18 (claudin 18)
- CLEC5A (C-type lectin domain containing 5A)
- CLN3 (CLN3 lysosomal/endosomal transmembrane protein, battenin)
- COPB2 (coat protein complex I subunit beta 2)
- CPNE6 (copine 6)
- CPOX (coproporphyrinogen oxidase)
- CRB1 (crumbs cell polarity complex component 1)
- CREBBP (CREB binding lysine acetyltransferase)
- CTTN (cortactin)
- CUL5 (cullin 5)
- DAXX (death domain associated protein)
- DCP1A (decapping mRNA 1A)
- DHRS2 (dehydrogenase/reductase 2)
- DNAH6 (dynein axonemal heavy chain 6)
- DOCK9 (dedicator of cytokinesis 9)
- DPF2 (double PHD fingers 2)
- DPT (dermatopontin)
- DTX2 (deltex E3 ubiquitin ligase 2)
- DUSP3 (dual specificity phosphatase 3)
- ELAVL4 (ELAV like RNA binding protein 4)
- EPM2A (EPM2A glucan phosphatase, laforin)
- EXOSC4 (exosome component 4)
- FTSJ1 (FtsJ RNA 2'-O-methyltransferase 1)
- FXYD7 (FXYD domain containing ion transport regulator 7)
- GABBR1 (gamma-aminobutyric acid type B receptor subunit 1)
- GABBR2 (gamma-aminobutyric acid type B receptor subunit 2)
- GABPB1-IT1 (GABPB1 intronic transcript)
- GAPDH (glyceraldehyde-3-phosphate dehydrogenase)
- GFPT1 (glutamine--fructose-6-phosphate transaminase 1)
- GNAS (GNAS complex locus)
- GPX1 (glutathione peroxidase 1)
- GRB14 (growth factor receptor bound protein 14)
- HFE (homeostatic iron regulator)
- HLA-DRA (major histocompatibility complex, class II, DR alpha)
- HNRNPL (heterogeneous nuclear ribonucleoprotein L)
- HSPA1A (heat shock protein family A (Hsp70) member 1A)
- HTR2C (5-hydroxytryptamine receptor 2C)
- IL1R1 (interleukin 1 receptor type 1)
- ITGA2B (integrin subunit alpha 2b)
- ITPR1 (inositol 1,4,5-trisphosphate receptor type 1)
- KDSR (3-ketodihydrosphingosine reductase)
- KIAA0509
- KIFBP (kinesin family binding protein)
- KIR3DL1 (killer cell immunoglobulin like receptor, three Ig domains and long cytoplasmic tail 1)
- L1CAM (L1 cell adhesion molecule)
- LAMB4 (laminin subunit beta 4)
- LHCGR (luteinizing hormone/choriogonadotropin receptor)
- LHFPL6 (LHFPL tetraspan subfamily member 6)
- LOX (lysyl oxidase)
- LRPAP1 (LDL receptor related protein associated protein 1)
- LRRC41 (leucine rich repeat containing 41)
- LSR (lipolysis stimulated lipoprotein receptor)
- MAP3K12 (mitogen-activated protein kinase kinase kinase 12)
- NOS3 (nitric oxide synthase 3)
- NPM1 (nucleophosmin 1)
- NPR2 (natriuretic peptide receptor 2)
- NPY4R (neuropeptide Y receptor Y4)
- NR1H2 (nuclear receptor subfamily 1 group H member 2)
- NRAS (NRAS proto-oncogene, GTPase)
- NRIP3 (nuclear receptor interacting protein 3)
- NRP1 (neuropilin 1)
- NUP133 (nucleoporin 133)
- ODAD2 (outer dynein arm docking complex subunit 2)
- OPRM1 (opioid receptor mu 1)
- PHC1 (polyhomeotic homolog 1)
- PLCB3 (phospholipase C beta 3)
- PPP2R5D (protein phosphatase 2 regulatory subunit B'delta)
- PRDM2 (PR/SET domain 2)
- PRKACA (protein kinase cAMP-activated catalytic subunit alpha)
- PRMT8 (protein arginine methyltransferase 8)
- RREB1 (ras responsive element binding protein 1)
- SATB1 (SATB homeobox 1)
- SKIC2 (SKI2 subunit of superkiller complex)
- SLC26A1 (solute carrier family 26 member 1)
- SMNDC1 (survival motor neuron domain containing 1)
- SMYD3 (SET and MYND domain containing 3)
- SPAG7 (sperm associated antigen 7)
- SUGCT (succinyl-CoA:glutarate-CoA transferase)
- SYNRG (synergin gamma)
- SYPL1 (synaptophysin like 1)
- TARBP1 (tRNA guanosine 2 -O-methyltransferase TARBP1)
- TBC1D1 (TBC1 domain family member 1)
- TBC1D16 (TBC1 domain family member 16)
- TBC1D31 (TBC1 domain family member 31)
- TDRD3 (tudor domain containing 3)
- TGFBR2 (transforming growth factor beta receptor 2)
- TM4SF1 (transmembrane 4 L six family member 1)
- TM9SF1 (transmembrane 9 superfamily member 1)
- TMCO1 (transmembrane and coiled-coil domains 1)
- TMED10 (transmembrane p24 trafficking protein 10)
- TMEM230 (transmembrane protein 230)
- TMT1A (thiol methyltransferase 1A)
- TP53BP1 (tumor protein p53 binding protein 1)
- TSKU (tsukushi, small leucine rich proteoglycan)
- USP6NL (USP6 N-terminal like)
- WSB1 (WD repeat and SOCS box containing 1)
- ZNF783 (zinc finger protein 783)
- ZNF79 (zinc finger protein 79)
- ZNF862 (zinc finger protein 862)
- ZNHIT2 (zinc finger HIT-type containing 2)
- ZNHIT3 (zinc finger HIT-type containing 3)
- ZNHIT6 (zinc finger HIT-type containing 6)
- ZSCAN5A (zinc finger and SCAN domain containing 5A)
- ZSWIM1 (zinc finger SWIM-type containing 1)

Gene list: CPC006 HT29 24H-bo2 (inhibits rad51)-40.0
